# cyproheptadine

Organism: Homo sapiens
Source: DSigDB
Evidence: expression signature from Connectivity Map microarrays

Down in HL60 cells (3):
KIF11, PRKAR1A, FBXO5

Up in HL60 cells (1):
APP

Up in MCF7 cells (10):
OASL, IFIT1, DDIT4, ATF3, DDIT3, MAFF, EGR1, BHLHE40, SLC7A11, JUN

Down in PC3 cells (44):
- ABHD11 (abhydrolase domain containing 11)
- ALG13 (ALG13 UDP-N-acetylglucosaminyltransferase subunit)
- AMACR (alpha-methylacyl-CoA racemase)
- ARB2A (ARB2 cotranscriptional regulator A)
- ATP6V0E1 (ATPase H+ transporting V0 subunit e1)
- BLTP3B (bridge-like lipid transfer protein family member 3B)
- C1QTNF3 (C1q and TNF related 3)
- C1QTNF3-AMACR (C1QTNF3-AMACR readthrough (NMD candidate))
- CASP8AP2 (caspase 8 associated protein 2)
- CCNE2 (cyclin E2)
- CHRM3 (cholinergic receptor muscarinic 3)
- COL4A6 (collagen type IV alpha 6 chain)
- CPT2 (carnitine palmitoyltransferase 2)
- CYP1B1 (cytochrome P450 family 1 subfamily B member 1)
- DLEU2 (deleted in lymphocytic leukemia 2)
- DLEU2L (deleted in lymphocytic leukemia 2 like)
- ETV1 (ETS variant transcription factor 1)
- F2RL1 (F2R like trypsin receptor 1)
- GPR87 (G protein-coupled receptor 87)
- HIBCH (3-hydroxyisobutyryl-CoA hydrolase)
- HIVEP2 (HIVEP zinc finger 2)
- HOXA10 (homeobox A10)
- ID2 (inhibitor of DNA binding 2)
- ID2B (inhibitor of DNA binding 2B (pseudogene))
- IGF2BP3 (insulin like growth factor 2 mRNA binding protein 3)
- JADE2 (jade family PHD finger 2)
- MAP2K6 (mitogen-activated protein kinase kinase 6)
- MCM10 (minichromosome maintenance 10 replication initiation factor)
- MED6 (mediator complex subunit 6)
- MEIS2 (Meis homeobox 2)
- NID1 (nidogen 1)
- NUBPL (NUBP iron-sulfur cluster assembly factor, mitochondrial)
- PBX1 (PBX homeobox 1)
- PDCD11 (programmed cell death 11)
- PLEKHA5 (pleckstrin homology domain containing A5)
- PRRC2C (proline rich coiled-coil 2C)
- PTER (phosphotriesterase related)
- RMI1 (RecQ mediated genome instability 1)
- S100PBP (S100P binding protein)
- SIDT1 (SID1 transmembrane family member 1)
- SPRY4 (sprouty RTK signaling antagonist 4)
- SSX2IP (SSX family member 2 interacting protein)
- TCF7L2 (transcription factor 7 like 2)
- ZNF264 (zinc finger protein 264)

Up in PC3 cells (31):
ABO AMIGO2 ASNS C8orf44-SGK3 CCN1 CSHL1 CXCL8 DDIT3 DMP1 DNAJB9 DNAJC3 DUSP5 EIF2AK3 GABBR2 GPRC5B HERPUD1 HSPA5 HYOU1 MMP13 NUPR1 PDIA4 SDF2L1 SEL1L SGK3 SIX3
SLC1A4 TGFB2 TNFAIP3 TRIB3 WIPI1 ZNF165
